# Phenylephrine (hydrochloride)_NCI-H2122

Organism: Homo sapiens
Source: Harmonizome dataset Tahoe Therapeutics Tahoe 100M Perturbation Atlas
Set type: drug perturbation
Association: gene-drug perturbation associations by differential expression of gene following drug perturbation
Measurement: gene expression by RNA-seq

Phenylephrine (hydrochloride) perturbation in NCI-H2122 cell line (Tahoe Therapeutics)

Increased expression (100):
NAMPT ROBO2 P4HA1 ZNF292 CALU TOP2A RBM25 ENO1 KMT2E PGK1 RNF145 SEC31A TBL1XR1 USP9X RTN4 RAD51B GPC6 EGLN1 APP MKLN1 ARHGAP12 NAP1L1 ZNF638 ERRFI1 PDE4D
TRA2A NAV2 KMT2C CNOT2 PTPN12 MDGA2 STAT1 NUP58 HIF1A NUCKS1 CAPZA2 PDK3 DSCAM OSBPL8 FN1 GLS2 MYH9 EPS8 BRWD1 B2M PLOD2 SERPINE2 NPEPPS GBE1 NCOR1
YWHAE CEP350 RBPJ HNRNPA2B1 KIF1B MATR3 PEG10 KMT2A USP3 ANKRD17 OGA AK1 ADAM17 S100A8 RB1CC1 TMSB4X SSBP2 MCTP1 CDKAL1 PDLIM5 KDM5B DYRK1A SUCO WDR7 PFKFB3
ZMYM2 MLLT3 MARCHF6 ANKRD28 TANC2 HNRNPU CCNY TENT5A CTNNB1 SLC25A36 NPM1 IMMP2L TMF1 JMJD1C TM9SF3 RERE RLF ITGA2 TTLL10 RBM39 PHF3 UBR5 BNIP3 XPO1 ZMYND8

Decreased expression (100):
KRT17 MUC16 SEMA3C GAPDH MYO1E AKAP12 IGFBP3 DLG1 GRB10 CD55 TPM4 LMO7 STAT6 SVIL POTEF INPP4B ATOSA BACE2 LAMC2 STC1 RPL37A TPT1 NABP1 BCAR3 EFNA5
LAMB3 PLAUR RPL12 SAMD4A TJP1 RPS16 PTPRM S100A9 ANKRD11 SERPINE1 TMSB10 CEACAM5 MCL1 HSP90AA1 PHLDB2 PITPNC1 HSP90B1 LCN2 COL6A3 RPL15 S100A6 NDRG1 RCOR1 APBB2 ERBIN
RPL31 MBD5 RPS24 HERC4 DOCK4 PARD3 CPEB4 RBM47 SAMD12 KCNMA1 MACC1 RPS25 ELL2 RPL28 SLC7A2 UBE2H NCOR2 BNIP3L KATNBL1 RPLP0 MMAB SMURF1 RAB11FIP1 CAPN2 PPARD
BPTF KIF13B NKD1 FA2H WASF2 INTS6 CEMIP FBXL13 ABHD17C AGAP1 CNKSR3 EZR SEPTIN9 RHOA GPCPD1 EXOC6B IGF1R RPLP2 TMOD3 KCNH8 RPL26 RPL35A EXT1 KDM2A ADNP
